Ciclopirox_NCI-H661
Homo sapiens, Harmonizome dataset Tahoe Therapeutics Tahoe 100M Perturbation Atlas

Ciclopirox perturbation in NCI-H661 cell line (Tahoe Therapeutics)

Set type: drug perturbation
Association: gene-drug perturbation associations by differential expression of gene following drug perturbation
Measurement: gene expression by RNA-seq

Increased expression (100):
- COL11A1 (collagen type XI alpha 1 chain)
- COL5A2 (collagen type V alpha 2 chain)
- PEG10 (paternally expressed 10)
- IMMP2L (inner mitochondrial membrane peptidase subunit 2)
- CADM2 (cell adhesion molecule 2)
- GPC3 (glypican 3)
- PCLO (piccolo presynaptic cytomatrix protein)
- CDH6 (cadherin 6)
- VIM (vimentin)
- CTNNA2 (catenin alpha 2)
- MDK (midkine)
- LAMC1 (laminin subunit gamma 1)
- NUCKS1 (nuclear casein kinase and cyclin dependent kinase substrate 1)
- TENM3 (teneurin transmembrane protein 3)
- RPL23 (ribosomal protein L23)
- RBMS3 (RNA binding motif single stranded interacting protein 3)
- HSP90AB1 (heat shock protein 90 alpha family class B member 1)
- H1-0 (H1.0 linker histone)
- HNRNPA2B1 (heterogeneous nuclear ribonucleoprotein A2/B1)
- ANXA1 (annexin A1)
- METAP2 (methionyl aminopeptidase 2)
- CSMD3 (CUB and Sushi multiple domains 3)
- HNRNPA1 (heterogeneous nuclear ribonucleoprotein A1)
- ZEB2 (zinc finger E-box binding homeobox 2)
- ACTG1 (actin gamma 1)
- ERBB4 (erb-b2 receptor tyrosine kinase 4)
- ITGAV (integrin subunit alpha V)
- UACA (uveal autoantigen with coiled-coil domains and ankyrin repeats)
- PRPF40A (pre-mRNA processing factor 40A)
- PARD3B (par-3 family cell polarity regulator beta)
- RPS16 (ribosomal protein S16)
- PGK1 (phosphoglycerate kinase 1)
- NAP1L1 (nucleosome assembly protein 1 like 1)
- ARB2A (ARB2 cotranscriptional regulator A)
- RPL7 (ribosomal protein L7)
- BMPR2 (bone morphogenetic protein receptor type 2)
- WSB1 (WD repeat and SOCS box containing 1)
- MYL12B (myosin light chain 12B)
- SLC38A2 (solute carrier family 38 member 2)
- AKAP9 (A-kinase anchoring protein 9)
- BCAS3 (BCAS3 microtubule associated cell migration factor)
- CTNNA3 (catenin alpha 3)
- MYH9 (myosin heavy chain 9)
- NR2F2 (nuclear receptor subfamily 2 group F member 2)
- TOP2A (DNA topoisomerase II alpha)
- PLEKHA5 (pleckstrin homology domain containing A5)
- RACK1 (receptor for activated C kinase 1)
- PCDH18 (protocadherin 18)
- NCAM2 (neural cell adhesion molecule 2)
- PSMA7 (proteasome 20S subunit alpha 7)
- COL1A2 (collagen type I alpha 2 chain)
- THBS1 (thrombospondin 1)
- GARS1 (glycyl-tRNA synthetase 1)
- HNRNPU (heterogeneous nuclear ribonucleoprotein U)
- EEF2 (eukaryotic translation elongation factor 2)
- COL3A1 (collagen type III alpha 1 chain)
- B2M (beta-2-microglobulin)
- EIF1 (eukaryotic translation initiation factor 1)
- SHROOM3 (shroom family member 3)
- SRPK2 (SRSF protein kinase 2)
- CDK6 (cyclin dependent kinase 6)
- HNRNPM (heterogeneous nuclear ribonucleoprotein M)
- MEF2C (myocyte enhancer factor 2C)
- EIF3A (eukaryotic translation initiation factor 3 subunit A)
- PCDH9 (protocadherin 9)
- HSP90AA1 (heat shock protein 90 alpha family class A member 1)
- DAG1 (dystroglycan 1)
- RAI1 (retinoic acid induced 1)
- DENND4A (DENN domain containing 4A)
- KHSRP (KH-type splicing regulatory protein)
- HSPD1 (heat shock protein family D (Hsp60) member 1)
- SFRP4 (secreted frizzled related protein 4)
- SEMA3C (semaphorin 3C)
- RPL11 (ribosomal protein L11)
- KCTD16 (potassium channel tetramerization domain containing 16)
- XRCC6 (X-ray repair cross complementing 6)
- TRIO (trio Rho guanine nucleotide exchange factor)
- PA2G4 (proliferation-associated 2G4)
- MYO10 (myosin X)
- RPL5 (ribosomal protein L5)
- SSB (small RNA binding exonuclease protection factor La)
- NCOA2 (nuclear receptor coactivator 2)
- ARHGAP15 (Rho GTPase activating protein 15)
- SEMA3E (semaphorin 3E)
- CLTC (clathrin heavy chain)
- FOXG1 (forkhead box G1)
- USH2A (usherin)
- DST (dystonin)
- PHF6 (PHD finger protein 6)
- NONO (non-POU domain containing octamer binding)
- REST (RE1 silencing transcription factor)
- SEMA3D (semaphorin 3D)
- SETD5 (SET domain containing 5)
- TRPS1 (transcriptional repressor GATA binding 1)
- GJA1 (gap junction protein alpha 1)
- SMURF2 (SMAD specific E3 ubiquitin protein ligase 2)
- RTN4 (reticulon 4)
- ZC3H13 (zinc finger CCCH-type containing 13)
- SSRP1 (structure specific recognition protein 1)
- RPL19 (ribosomal protein L19)

Decreased expression (100):
- HSPA5 (heat shock protein family A (Hsp70) member 5)
- TMSB10 (thymosin beta 10)
- MRPS30 (mitochondrial ribosomal protein S30)
- ROBO1 (roundabout guidance receptor 1)
- FNDC3B (fibronectin type III domain containing 3B)
- CAMTA1 (calmodulin binding transcription activator 1)
- CHD1 (chromodomain helicase DNA binding protein 1)
- KDM5B (lysine demethylase 5B)
- ZNF638 (zinc finger protein 638)
- PDIA3 (protein disulfide isomerase family A member 3)
- SMG1 (SMG1 nonsense mediated mRNA decay associated PI3K related kinase)
- INTS6 (integrator complex subunit 6)
- HSP90B1 (heat shock protein 90 beta family member 1)
- SQSTM1 (sequestosome 1)
- RAB6A (RAB6A, member RAS oncogene family)
- BIRC6 (baculoviral IAP repeat containing 6)
- RPL35A (ribosomal protein L35a)
- ZSWIM6 (zinc finger SWIM-type containing 6)
- CSNK1A1 (casein kinase 1 alpha 1)
- MRPS6 (mitochondrial ribosomal protein S6)
- ZFAND3 (zinc finger AN1-type containing 3)
- LOC102724023 (glutamine amidotransferase class 1 domain containing 3B)
- POLR2A (RNA polymerase II subunit A)
- ILRUN (inflammation and lipid regulator with UBA-like and NBR1-like domains)
- RLF (RLF zinc finger)
- BAZ1A (bromodomain adjacent to zinc finger domain 1A)
- FOXP2 (forkhead box P2)
- PLPP1 (phospholipid phosphatase 1)
- TRA2A (transformer 2 alpha homolog)
- HMGB1 (high mobility group box 1)
- NFKBIA (NFKB inhibitor alpha)
- ASH1L (ASH1 like histone lysine methyltransferase)
- MCTP1 (multiple C2 and transmembrane domain containing 1)
- PTMA (prothymosin alpha)
- KDM3A (lysine demethylase 3A)
- BACH2 (BACH transcriptional regulator 2)
- SCD (stearoyl-CoA desaturase)
- RAB1A (RAB1A, member RAS oncogene family)
- RPLP1 (ribosomal protein lateral stalk subunit P1)
- CITED2 (Cbp/p300 interacting transactivator with ED-rich tail 2)
- GPBP1 (GC-rich promoter binding protein 1)
- SIPA1L3 (signal induced proliferation associated 1 like 3)
- MORF4L2 (mortality factor 4 like 2)
- NTM (neurotrimin)
- ASAP1 (ArfGAP with SH3 domain, ankyrin repeat and PH domain 1)
- FBXL17 (F-box and leucine rich repeat protein 17)
- OGA (O-GlcNAcase)
- RALGAPA1 (Ral GTPase activating protein catalytic subunit alpha 1)
- HERPUD1 (homocysteine inducible ER protein with ubiquitin like domain 1)
- FOXO1 (forkhead box O1)
- TMEM87A (transmembrane protein 87A)
- CCN2 (cellular communication network factor 2)
- COPA (coat protein complex I subunit alpha)
- KDM4C (lysine demethylase 4C)
- MTHFD1L (methylenetetrahydrofolate dehydrogenase (NADP+ dependent) 1 like)
- ARHGAP12 (Rho GTPase activating protein 12)
- NSD2 (nuclear receptor binding SET domain protein 2)
- ASXL1 (ASXL transcriptional regulator 1)
- FTL (ferritin light chain)
- ADGRL2 (adhesion G protein-coupled receptor L2)
- RBPJ (recombination signal binding protein for immunoglobulin kappa J region)
- MPG (N-methylpurine DNA glycosylase)
- KPNA3 (karyopherin subunit alpha 3)
- NHSL1 (NHS like 1)
- PRR16 (proline rich 16)
- REEP3 (receptor accessory protein 3)
- ZNF217 (zinc finger protein 217)
- SERTAD1 (SERTA domain containing 1)
- FST (follistatin)
- VKORC1L1 (vitamin K epoxide reductase complex subunit 1L1)
- DDX17 (DEAD-box helicase 17)
- PRKCA (protein kinase C alpha)
- MBNL2 (muscleblind like splicing regulator 2)
- NXN (nucleoredoxin)
- PCNX1 (pecanex 1)
- SCARB1 (scavenger receptor class B member 1)
- MON2 (MON2 regulator of endosome-to-Golgi trafficking)
- RBM39 (RNA binding motif protein 39)
- NUFIP2 (nuclear FMR1 interacting protein 2)
- BOD1L1 (biorientation of chromosomes in cell division 1 like 1)
- TCF20 (transcription factor 20)
- ANK2 (ankyrin 2)
- USP53 (ubiquitin specific peptidase 53)
- ZRANB2 (zinc finger RANBP2-type containing 2)
- HIVEP1 (HIVEP zinc finger 1)
- RPL36A (ribosomal protein L36a)
- VCL (vinculin)
- TSC22D2 (TSC22 domain family member 2)
- HSPB1 (heat shock protein family B (small) member 1)
- HERC5 (HECT and RLD domain containing E3 ubiquitin protein ligase 5)
- CDH19 (cadherin 19)
- RASAL2 (RAS protein activator like 2)
- RPS6KC1 (ribosomal protein S6 kinase C1)
- EEF1D (eukaryotic translation elongation factor 1 delta)
- CD55 (CD55 molecule (Cromer blood group))
- UBE2Q2 (ubiquitin conjugating enzyme E2 Q2)
- DHRSX (dehydrogenase/reductase X-linked)
- DCAF7 (DDB1 and CUL4 associated factor 7)
- SCAI (suppressor of cancer cell invasion)
- CRIM1 (cysteine rich transmembrane BMP regulator 1)
